Organism: Homo sapiens
Source: Harmonizome dataset DeepCoverMOA Drug Mechanisms of Action
Set type: drug perturbation
Association: gene-small molecule associations by differential expression of gene following small molecule perturbation
Measurement: protein expression by mass spectrometry

High expression (99):
- SYTL3 (synaptotagmin like 3)
- SOX6 (SRY-box transcription factor 6)
- ABCA13 (ATP binding cassette subfamily A member 13)
- ODC1 (ornithine decarboxylase 1)
- QTGAL (queuosine-tRNA galactosyltransferase)
- PLK1 (polo like kinase 1)
- HOXA7 (homeobox A7)
- RHOBTB3 (Rho related BTB domain containing 3)
- POLR2M (RNA polymerase II subunit M)
- NIPA1 (NIPA magnesium transporter 1)
- GAS2L3 (growth arrest specific 2 like 3)
- TIPE1 (TNF alpha induced protein 8 like 1)
- ZRANB1 (zinc finger RANBP2-type containing 1)
- TTPA (alpha tocopherol transfer protein)
- OGFOD2 (2-oxoglutarate and iron dependent oxygenase domain containing 2)
- CCDC85C (coiled-coil domain containing 85C)
- POLR3K (RNA polymerase III subunit K)
- PPP1R35 (protein phosphatase 1 regulatory subunit 35)
- PET117 (PET117 cytochrome c oxidase chaperone)
- SPOP (speckle type BTB/POZ protein)
- PRAME (PRAME nuclear receptor transcriptional regulator)
- CNST (consortin, connexin sorting protein)
- FGB (fibrinogen beta chain)
- ZNF768 (zinc finger protein 768)
- CENPE (centromere protein E)
- ZIC2 (Zic family zinc finger 2)
- BMP4 (bone morphogenetic protein 4)
- INO80B (INO80 complex subunit B)
- TTK (TTK protein kinase)
- GPR179 (G protein-coupled receptor 179)
- CDC20 (cell division cycle 20)
- KNSTRN (kinetochore localized astrin (SPAG5) binding protein)
- GPRC5B (G protein-coupled receptor class C group 5 member B)
- SHQ1 (SHQ1, H/ACA ribonucleoprotein assembly factor)
- TYMS (thymidylate synthetase)
- SLF1 (SMC5/6 complex localization factor 1)
- HSPA8 (heat shock protein family A (Hsp70) member 8)
- MARCHF7 (membrane associated ring-CH-type finger 7)
- FGFR4 (fibroblast growth factor receptor 4)
- ZNF317 (zinc finger protein 317)
- MTMR4 (myotubularin related protein 4)
- DENND4A (DENN domain containing 4A)
- MPHOSPH9 (M-phase phosphoprotein 9)
- BUB1 (BUB1 mitotic checkpoint serine/threonine kinase)
- PITX1 (paired like homeodomain 1)
- SFMBT1 (Scm like with four mbt domains 1)
- ANKRD24 (ankyrin repeat domain 24)
- HOXB7 (homeobox B7)
- OBSL1 (obscurin like cytoskeletal adaptor 1)
- ZUP1 (zinc finger containing ubiquitin peptidase 1)
- TCF3 (transcription factor 3)
- HS6ST1 (heparan sulfate 6-O-sulfotransferase 1)
- RNF141 (ring finger protein 141)
- MINDY2 (MINDY lysine 48 deubiquitinase 2)
- TRIM37 (tripartite motif containing 37)
- ASPM (assembly factor for spindle microtubules)
- RNF168 (ring finger protein 168)
- ZNF367 (zinc finger protein 367)
- SPATA13 (spermatogenesis associated 13)
- TFAP4 (transcription factor AP-4)
- PSRC1 (proline and serine rich coiled-coil 1)
- CDC26 (cell division cycle 26)
- DEPDC1 (DEP domain containing 1)
- TRO (trophinin)
- SUV39H1 (SUV39H1 histone lysine methyltransferase)
- DEPDC7 (DEP domain containing 7)
- CYP2U1 (cytochrome P450 family 2 subfamily U member 1)
- TIMP2 (TIMP metallopeptidase inhibitor 2)
- KPNA2 (karyopherin subunit alpha 2)
- ARSK (arylsulfatase family member K)
- EFCAB7 (EF-hand calcium binding domain 7)
- CCDC170 (coiled-coil domain containing 170)
- ATL1 (atlastin GTPase 1)
- SCARA3 (scavenger receptor class A member 3)
- ODAD2 (outer dynein arm docking complex subunit 2)
- KLHL42 (kelch like family member 42)
- KDM8 (lysine demethylase 8 (putative))
- EIF5A2 (eukaryotic translation initiation factor 5A2)
- HERPUD1 (homocysteine inducible ER protein with ubiquitin like domain 1)
- ABHD17B (abhydrolase domain containing 17B, depalmitoylase)
- VCPKMT (valosin containing protein lysine methyltransferase)
- FAM161A (FAM161 centrosomal protein A)
- TACC3 (transforming acidic coiled-coil containing protein 3)
- FOXP4 (forkhead box P4)
- SLC29A2 (solute carrier family 29 member 2)
- ADPRH (ADP-ribosylarginine hydrolase)
- SPIDR (scaffold protein involved in DNA repair)
- ORC3 (origin recognition complex subunit 3)
- CHEK1 (checkpoint kinase 1)
- BIRC5 (baculoviral IAP repeat containing 5)
- HMGCR (3-hydroxy-3-methylglutaryl-CoA reductase)
- NPNT (nephronectin)
- RNF8 (ring finger protein 8)
- BTBD1 (BTB domain containing 1)
- DONSON (DNA replication fork stabilization factor DONSON)
- DEPDC1B (DEP domain containing 1B)
- CERK (ceramide kinase)
- CDKN3 (cyclin dependent kinase inhibitor 3)
- HGFAC (HGF activator)

Low expression (98):
SERPINE1, SLC11A2, MAFF, PLAU, PEF1, MXRA7, KCNAB2, KDM5B, RFX2, PRSS8, GLI2, LSM1, VGF, SYTL2, BACH1, VAV1, JUN, SUCO, ENPP5, KDM6B, SLC2A3, GDF15, PPARD, ANTKMT, IGFBP6,
LMAN2, LAPTM4A, TFPI, SLC12A9, PLAUR, SIRT3, NRP1, GAB1, DCUN1D4, FSIP2, LANCL3, PEX7, LAMB3, TRAK1, SEMA3B, ZBTB4, ABCB1, LAMA3, PLIN2, DGKH, STAB1, AGPAT4, NDRG1, SERPINB8, INPP5E,
TMEM87B, GTF2A1, NECTIN1, IGFBP3, GARRE1, SP100, LAMC2, ZFP90, PRR36, NR1D2, PPP1R3D, FBXL8, PPP2R3A, LSM5, NDUFA3, ACY1, TACSTD2, PDLIM3, SHANK2, SLC38A9, TTN, KMT5C, RAB30, ZFP36L1, GLRX,
AMZ2, THSD4, S100A16, ONECUT3, CD55, CEP290, RGN, ERN1, DENND3, CDA, DUSP4, ENO1, MTFP1, PPP1R11, SLC41A3, S100A14, ARL15, ACSS2, GGT2P, CNIH4, PTPRU, ERRFI1, PRKCQ

Gene set: Cysmethynil
Link: https://pubchem.ncbi.nlm.nih.gov/compound/6918831
